# TGFB3
Organism: Homo sapiens
Source: CytoSig, expression response to cytokine treatment

Most responsive genes, best first:
- Up: KLHL24, ULK1, GADD45B, MRC2, ELK3, ADA, PRKAB2, NDRG1, SLC25A37, PNRC1, PFKFB3, KDM7A, MTMR11, MFGE8, MT1X, CD44, ZFP36L1, FOXO1, PIM1, FSTL3, SERINC3, ABCA1, THEMIS2, CACNB3, MAFF, LRP10, BCAR3, MBOAT2, KLF13, CBLB, DUSP1, JMJD1C, CTSB, SLC19A2, STK38L, POLD4, TNIP1, A4GALT, ITPR3, MT2A, SEMA4C, CALD1, DNASE2, ADAM17, MT1F, TPST1, UBL3, FCHSD2, PPFIBP1, SUN2, PLPP1, NOTCH1, CHMP1B, CRLF1, PHF1, LPIN1, CTDSP2, SLC1A4, CAPRIN2, JAK1, TUBG2, INPPL1, ATP2B4, MXI1, ETS1, RABAC1, HBP1, HCFC1R1, JOSD1, YPEL5, DDIT4, NMRK1, CRELD1, CNOT8, RNF24, SUSD6, DENND5A, ARHGEF6, PLXNA3, SECISBP2L, TMCO3, CHIC2, JUNB, NFKBIA, RBL2, DNAJB9, AGPAT4, BTG2, DUSP5, PHF21A, ZNF264, FAM89B, DHRS7, ZSWIM8, IVNS1ABP, PAM, MAFK, FOXN3, TRIP10, ZFP36L2, SH2B3, TWF2, HECA, GADD45G, WDR45, MAN2B1, SMIM14, PSAP, BTN3A2, EIF2AK3, PTPN12, ARMCX2, CCDC92, TMEM184B, AK1, SPHK1, SNX27, TRIO, NARF, TXNIP, RIOK3, RB1CC1, ATF4, ATF2, GADD45A, MICAL1, ALDH2, C1R, TRPC1, CIB1, TRIB3, BMPR2, ZFP36, MAP7D1, PJA2, HEG1, ZBTB43, AIDA, ARNT, MBNL2, COL18A1, AUH, PELI1, NT5E, ZFC3H1, AFF4, ING4, ABHD4, RAPGEF1, F2R, HDAC5, DMTF1, SDF4, TULP4, OS9, UBXN7, DERL1, CD99, VPS39, TMEM43, CCDC93, KLHL28, FCGRT, NAB2, RALA, KDM3A, GOLGB1, GALNT11, ORAI3, DHX32, REPS2, FAM214B
- Down: CENPN, CDC20, MRTO4, RRS1, TUBA1B, NCAPG, ODC1, COA7, C1QBP, GINS1, AIMP2, CSE1L, CCNA2, RRP15, NOL11, PNO1, ORC5, HNRNPAB, HMBS, DLGAP5, TOP2A, RUVBL1, NIP7, EIF6, GYG1, MRPL15, CEP55, CDC7, MRPL4, TRIP13, TK1, GFM1, COA4, BYSL, RAD51C, PAK1IP1, TUBB4B, GINS2, TUBA1C, KCTD12, CKS2, DCAF13, WDR77, MRPL12, TUBB, RAN, DCTPP1, CDCA3, COX7B, SNRPD3, HSPA9, RBBP8, CCNB2, CCNE2, IVD, PRC1, NDC1, SKP2, WDR4, EXOSC9, BRIX1, GINS3, PTTG1, LRPPRC, EI24, ERH, KIF4A, MELK, SNRPF, CCT2, PSMG1, RPL26L1, PDSS1, CSTF2, PRMT3, EXOSC2, TIMM8A, CDKN3, KPNA2, RPL39L, PNPO, CDC123, ABCE1, NMI, WDR43, NOL9, SRM, NDUFAF4, SNRNP40, PA2G4, AUNIP, C20orf27, DOLPP1, MRPL42, GTF2H3, LAP3, PLK4, SLC30A9, ADSL, TOMM22, EIF4G1, PARP1, POP7, DCLRE1A, FH, NUDT1, CHEK2, GAR1, ERLIN1, SLC25A5, MTCH2, MRPL35, BRCC3, MAK16, MCM3, MCAT, NIF3L1, CYCS, FGFR2, EMG1, UBIAD1, NDC80, FXN, FAM216A, HACD2, GMNN, CCNF, SNRPG, GRWD1, NCBP1, SERPINB1, TSN, ATIC, COQ2, VDAC3, UCP2, TOMM40, DNAJC9, CD320, SUB1, SEH1L, PUS1, MRPS34, MAP3K1, KIF18B, MCM6, YEATS4, SNX5, HSPA14, PAICS, RAD1, MRPS33, RFC3, MSH2, COX8A, CTR9, NOP16, AASDHPPT, SPDL1, PSMB6, NHP2, DLD, TRAP1, DAPK1, CCNB1, MRPS16, CCNJ, UTP3, CDK4, GPI, MRPS18A, SCCPDH, DNMT1, IFIT2, NETO2, NUSAP1, INTS7, GEMIN4, MRPL18, RBM42, MEA1, MCM4, DEK, HELLS, RMND1, APRT, STOML2, MRPS15, PSMD14, EIF1AX, EIF5B, EIF5A, RAD23B, BCCIP, CEP85, FAM111A, MRPS11, CCT5, HINT1, BZW2, CCT7, FASTKD3, GRPEL1, HMMR, DCPS, GLRX2, PPP2R1B, STIL, SNRPC, PIGF, CENPA, SRPRB, MPDU1, EZH2, CBX5, SOD1, GTPBP4, PSMB5, PSMA4, GTF3A, DDX21, UBR7, NDUFB3, PRDX1, EBP, GGCT, DHRS7B, FOSL1, MRPL24, LYN, RANGAP1, RRM1, TMEM14B, NUDT15, POLR3K, EIF3B, METTL1, ADD3, TPI1, SLC25A11, DSCC1, HK2, ZNF79, LSM5, SNRNP25, MSRB1, TFDP1, USP10, HAT1, NDUFA4, SLC25A4, MAP3K5, MRPL22, CKS1B, UQCRFS1, STUB1, SRBD1, TIMELESS, VBP1, TPX2, TXN, SNRPB, GADD45GIP1, CDK12, SYNCRIP, SF3B3, SUPT16H, MPC2, COX5A, RPA2, GTPBP8, NOP14, TACO1, MLH1, CCT3, MMADHC, MEPCE, DPP3, MRPL11, ZMPSTE24, SNRPD1, TMEM209, PDLIM1, MRPS7, MRPL16, GOT1, SLBP, DDX28, LSG1, CCDC47, SDAD1, HSPBP1, DDX49, NOLC1, PHB, TTLL12, MSH6, TFAM, HMCES, DDRGK1, LANCL2, TOR3A, FARSA, GHITM, LSM4, PPP6C, SRSF10, RFWD3, SERTAD2, GLYR1, C1orf112, GMPS, SUV39H2, NDUFC1, MTMR12, EZR, U2AF2, DUS2, HNRNPL, MRPS28, HSPA4, CDC23, NABP2, MRS2, TRAPPC2L, RUVBL2, POLR3F, ZNF239